Set: Signalling Export Setdb1 Terminal GSE70069 1
Species: Mus musculus
Database: Enrichr library RNAseq Automatic GEO Signatures Mouse
Study: GSE70069
Set type: genes differentially expressed between conditions of a GEO RNA-seq study

Up-regulated or higher (250):
4930521O11Rik, 9930111J21Rik1, 9930111J21Rik2, Aacs, Aagab, Abhd17a, Acbd5, Acp3, Acta1, Acta2, Actg2, Actn1, Adam12, Adamts6, Ak1, Angptl4, Ano10, Anxa8, Apobr, Apol10b, Apol11b, Arhgap23, Atf7ip, Atp1a3, Atp8b2,
Atxn7l3b, AU021092, BC017643, Bicd2, Bloc1s4, Bmp1, Bri3bp, Btbd19, Ca9, Card10, Carhsp1, Casp9, Cbr2, Ccl9, Ccn1, Ccn2, Ccng1, Cd80, Cd81, Cdc42ep3, Cdca4, Cdkl2, Cdkn1a, Chfr, Chmp1b,
Cisd3, Clcf1, Cldn4, Cnn1, Cnn2, Col18a1, Col2a1, Col5a3, Commd7, Cotl1, Crip1, Crispld2, Crlf1, Cspg4, Csrp1, Csta2, Ctsw, Cyp2b27-ps, Dapk3, Dhcr24, Dmpk, Dnaaf9, Dnm3, Dr1, Dusp8,
Ecscr, Edem1, Egfr, Ehbp1l1, Ell2, Eno3, Esyt1, F3, Fads3, Fas, Fbln2, Fbxo32, Fbxo6, Fbxw9, Fcrlb, Fgd3, Fhip2a, Fhl2, Flna, Flnb, Fn1, Fndc10, Foxn1, Gadd45g, Gale,
Gbp2, Gbp2b, Gdpd5, Gfap, Gjb4, Glipr1, GM10040, Gm13271, Gm2042, GM9864, Gpsm3, Gstm2, Gvin2, H1f2, H2-D1, H2-K1, H2ac19, H2ac25, H2ac7, H2af-ps2, H2aj, H2bc4, H2bc6, H3c14, H4c14,
H4c18, Hmgcs1, Hr, Hspb1, Ifi35, Igfbp7, Ilk, Inpp5k, Itga3, Itgb3, Itpa-ps1, Kalrn, Kcnmb1, Kdm7a, Krt18, Krt8, Lag3, Lama5, Ldlr, Lif, Lima1, Lmod1, Lss, Map6, Mcam,
Mllt11, Mmp9, Mob3a, Mvp, Mxd4, Myadm, Myh9, Myl9, Ncbp2as2, Nectin4, Nes, Nfkb2, Noct, Npas4, Nradd, Oat, Odaph, Oog1, Optc, Orai3, P3h1, Padi3, Pdcl3, Pdgfa, Pdlim2,
Pdlim7, Phlda3, Phldb2, Pla2g15, Plac8, Plec, Plk2, Plod2, Pmaip1, Ppp1r18, Pramel44, Prdx5, Prepl, Prr14, Prss22, Prss27, Rassf1, Rcor1, Resf1, Ret, Rras, Rtf2, Sack1h, Sec23a, Sema7a,
Sh3bgr, Siral2, Slc38a6, Slc4a11, Slc4a2, Sptan1, Stat3, Stk38l, Sun2, Tagln, Tagln2, Tapbp, Tcp11l2, Tcta, Tgfb1i1, Tgm2, Thbs1, Timp1, Tmem140, Tmem70, Tmsb4x, Tnc, Tnfaip3, Tnfrsf22, Tnfsfm13,
Tnk2, Tnrc18, Tns4, Tob1, Tpm1, Tpm2, Trim7, Tspyl1, Ttyh2, Upk3bl, Usp17la, Usp46, Vasp, Vcl, Vdr, Vgll3, Vmn2r127, Vmn2r96, Wipi1, Xiap, Zbtb7b, Zc3h12a, Zdhhc9, Zfp600, Zfp773

Down-regulated or lower (250):
Chchd3, Haus6, Gabra1, Dnmt1, Gtf3c2, Nadk2, Ncbp3, Rhbdd2, Mcm6, Rpa2, Gm7125, Rpap3, Ckap2, Rrm1, Fyttd1, Slc25a40, Pcyt1b, Col8a1, H2az1, Sp8, Lpin2, Hat1, Myl6b, Cdt1, Dhfr,
Gabpb2, Exd2, Lrrc58, Pold2, Poc1a, Mad2l1, Ect2, Gm14399, Add3, Eml4, Dlg5, Vps8, Psmc3ip, Dpp8, Topbp1, Styxl2, Pla2g4a, Synpo2l, Polq, Coq7, Cenpn, Acp6, Pcna, Fam171b, Dennd11,
Pola2, Mettl1, Nmnat1, Rnf8, Trim55, Hus1, Agfg2, Clta, Cenph, Tra2b, St6gal1, Msl2, Nup107, Nup50, Cdc25c, Rbmx2, Selenot, Dtl, Fen1, Arhgap18, Sowahc, Ca13, Hmgb1, E2f5, Kpnb1,
Ssh2, 2210418O10Rik, Exosc8, Xrcc5, Umps, Adk, Pbk, Ercc6l, Zcchc8, Mcm10, Vegfb, Rad54l, Zfp704, Fmr1, Spry2, Cenpq, Prkacb, Ezh2, Cplx2, Slc30a4, Tomm6, Serpinh1, Dna2, Nhsl1, Ccn3, Plxna1,
Ppig, Fubp3, Bub1, Cstf2, Lsm14a, BC052040, Ergic1, Dbf4, Pcna-ps2, Cdc45, Ubtf, Zbtb18, Donson, Ccnd1, Cnot6, Cenps, Tmcc1, Zfp961, Tnks, Lrrc8b, Arhgef7, Prkar2b, GM20388, Rfc4, Igbp1,
Dnph1, Dek, Setdb1, Pmp22, Sema3e, Hs2st1, Apcdd1, Gnaq, Mmachc, Sinhcaf, Lpl, Mms22l, Pole3, Commd10, Trim37, Ccnf, Clpb, Aqp1, Pola1, Vdac1, Lpcat1, Ddx41, Sppl2a, Alg13, Gxylt2,
Gins1, Chmp1b2, Irs1, Cacnb2, 4930579G24Rik, Mcm7, Ndc1, Rell1, Rfc2, Nek2, Fancd2, Coil, Chek1, Tnrc6a, Lrrc1, Cep128, Snx5, Mastl, Rere, Rsrc1, Dhrs4, Wasf1, Peg12, Mbnl3, Chn2,
Slc37a2, Pole2, Bap1, Mcm4, Sort1, Pmf1, Cdca8, Tmx1, Mcm3, Mcm5, Vrk1, Ccnb1, Ubn1, Gm13167, Ncaph2, Rcc2, Masp1, Nomo1, Pold3, Cln5, Nsd2, Rnf145, Mtfp1, Gins3, Fancb,
Lig1, Taf3, Rfc5, Asf1b, Plk4, Msc, Slc40a1, Tmed1, Ankrd6, Adipor2, Nptx1, Pgm2l1, Chaf1b, Tomm20, Depdc1a, Chek2, Il33, Emp1, Phf19, Smc4, Prps2, Usp1, Phgdh, Pbrm1, Rif1,
GM9747, Dock1, Gnb1l, Poc1b, Prpf18, Smyd1, St3gal1, Dicer1, Rfc3, Ngfr, Sf3a1, Rptor, Mcm2, Tab2, Shmt2, Dus1l, Large1, Cnot9, Ncoa7, Nasp, Chrnd, Krt9, Tmpo, Stc2
